Gene set: CPC006 SW620 6H-curcumin-48.0
Species: Homo sapiens
Database: Enrichr library LINCS L1000 Chem Pert
Set type: genes differentially expressed after treatment with a drug or compound
Resource: https://clue.io/

Up-regulated or higher (98):
- EI24 (EI24 autophagy associated transmembrane protein)
- ZNRF4 (zinc and ring finger 4)
- NEU2 (neuraminidase 2)
- PTMA (prothymosin alpha)
- ARHGAP33 (Rho GTPase activating protein 33)
- DICER1 (dicer 1, ribonuclease III)
- DTL (denticleless E3 ubiquitin protein ligase adapter)
- HNF4G (hepatocyte nuclear factor 4 gamma)
- TNFAIP8 (TNF alpha induced protein 8)
- COX7A2 (cytochrome c oxidase subunit 7A2)
- NR0B2 (nuclear receptor subfamily 0 group B member 2)
- HUNK (hormonally up-regulated Neu-associated kinase)
- TCP10L3 (t-complex 10 like 3 (pseudogene))
- GABBR2 (gamma-aminobutyric acid type B receptor subunit 2)
- CMPK1 (cytidine/uridine monophosphate kinase 1)
- PTK2B (protein tyrosine kinase 2 beta)
- CHD8 (chromodomain helicase DNA binding protein 8)
- H2BC8 (H2B clustered histone 8)
- TECPR2 (tectonin beta-propeller repeat containing 2)
- ASRGL1 (asparaginase and isoaspartyl peptidase 1)
- LMF2 (lipase maturation factor 2)
- PHGDH (phosphoglycerate dehydrogenase)
- ATP5MJ (ATP synthase membrane subunit j)
- BCL7C (BAF chromatin remodeling complex subunit BCL7C)
- DMWD (DM1 locus, WD repeat containing)
- IGHMBP2 (immunoglobulin mu DNA binding protein 2)
- KDM5B (lysine demethylase 5B)
- WSB1 (WD repeat and SOCS box containing 1)
- CEP76 (centrosomal protein 76)
- NR0B1 (nuclear receptor subfamily 0 group B member 1)
- PRPF18 (pre-mRNA processing factor 18)
- CCDC59 (coiled-coil domain containing 59)
- NPHP4 (nephrocystin 4)
- HUS1 (HUS1 checkpoint clamp component)
- GGCX (gamma-glutamyl carboxylase)
- ATP2B3 (ATPase plasma membrane Ca2+ transporting 3)
- NBR1 (NBR1 autophagy cargo receptor)
- CCND2 (cyclin D2)
- MPP3 (MAGUK p55 scaffold protein 3)
- CPNE3 (copine 3)
- LDLRAP1 (low density lipoprotein receptor adaptor protein 1)
- CAPN10 (calpain 10)
- CRIM1 (cysteine rich transmembrane BMP regulator 1)
- FERMT2 (FERM domain containing kindlin 2)
- TGFB2 (transforming growth factor beta 2)
- UTP14A (UTP14A small subunit processome component)
- PNP (purine nucleoside phosphorylase)
- ARL6IP1 (ARL6 interacting reticulophagy regulator 1)
- IGF1R (insulin like growth factor 1 receptor)
- ADH5 (alcohol dehydrogenase 5 (class III), chi polypeptide)
- TOX4 (TOX high mobility group box family member 4)
- C1QA (complement C1q A chain)
- DDX28 (DEAD-box helicase 28)
- ITGA4 (integrin subunit alpha 4)
- DLGAP4 (DLG associated protein 4)
- CDC45 (cell division cycle 45)
- JUN (Jun proto-oncogene, AP-1 transcription factor subunit)
- STMN1 (stathmin 1)
- PLCE1 (phospholipase C epsilon 1)
- COX7B (cytochrome c oxidase subunit 7B)
- BCL2L10 (BCL2 like 10)
- MEIS3P1 (Meis homeobox 3 pseudogene 1)
- MTCL1 (microtubule crosslinking factor 1)
- LAP3 (leucine aminopeptidase 3)
- PAX8 (paired box 8)
- CACNA1I (calcium voltage-gated channel subunit alpha1 I)
- IFI44L (interferon induced protein 44 like)
- PGR (progesterone receptor)
- DVL1 (dishevelled segment polarity protein 1)
- ERG (ETS transcription factor ERG)
- ZNF586 (zinc finger protein 586)
- CAPN7 (calpain 7)
- FASTKD5 (FASTK mitochondrial RNA regulator 5)
- MYO1F (myosin IF)
- MBD3 (methyl-CpG binding domain protein 3)
- OGT (O-linked N-acetylglucosamine (GlcNAc) transferase)
- PCDH7 (protocadherin 7)
- ADD3 (adducin 3)
- ASB4 (ankyrin repeat and SOCS box containing 4)
- ESR1 (estrogen receptor 1)
- NR4A2 (nuclear receptor subfamily 4 group A member 2)
- ITGB1BP1 (integrin subunit beta 1 binding protein 1)
- PRCP (prolylcarboxypeptidase)
- LAMB4 (laminin subunit beta 4)
- AGER (advanced glycosylation end-product specific receptor)
- ARHGAP35 (Rho GTPase activating protein 35)
- GJD2 (gap junction protein delta 2)
- ZNF839 (zinc finger protein 839)
- HSP90B1 (heat shock protein 90 beta family member 1)
- RTN3 (reticulon 3)
- CPSF4 (cleavage and polyadenylation specific factor 4)
- EPS15 (epidermal growth factor receptor pathway substrate 15)
- ATP6V0A1 (ATPase H+ transporting V0 subunit a1)
- COPZ1 (coat protein complex I subunit zeta 1)
- ODR4 (odr-4 GPCR localization factor homolog)
- C11orf71 (chromosome 11 open reading frame 71)
- EN1 (engrailed homeobox 1)
- CD44 (CD44 molecule (IN blood group))

Down-regulated or lower (92):
- ACO2 (aconitase 2)
- AP1G2 (adaptor related protein complex 1 subunit gamma 2)
- DCP1A (decapping mRNA 1A)
- DUSP1 (dual specificity phosphatase 1)
- SPAG7 (sperm associated antigen 7)
- CES2 (carboxylesterase 2)
- CHD9 (chromodomain helicase DNA binding protein 9)
- DDX10 (DEAD-box helicase 10)
- BUB1 (BUB1 mitotic checkpoint serine/threonine kinase)
- CALCA (calcitonin related polypeptide alpha)
- FTSJ1 (FtsJ RNA 2'-O-methyltransferase 1)
- ARHGAP25 (Rho GTPase activating protein 25)
- LIPA (lipase A, lysosomal acid type)
- ARF1 (ARF GTPase 1)
- HADHA (hydroxyacyl-CoA dehydrogenase trifunctional multienzyme complex subunit alpha)
- SGCB (sarcoglycan beta)
- COL4A6 (collagen type IV alpha 6 chain)
- DNAJC16 (DnaJ heat shock protein family (Hsp40) member C16)
- DCPS (decapping enzyme, scavenger)
- HEG1 (heart development protein with EGF like domains 1)
- PLSCR3 (phospholipid scramblase 3)
- PSMD2 (proteasome 26S subunit ubiquitin receptor, non-ATPase 2)
- NUS1P3 (NUS1 pseudogene 3)
- CACNA1I (calcium voltage-gated channel subunit alpha1 I)
- BASP1 (brain abundant membrane attached signal protein 1)
- CHST3 (carbohydrate sulfotransferase 3)
- CSTF1 (cleavage stimulation factor subunit 1)
- CBX8 (chromobox 8)
- SMNDC1 (survival motor neuron domain containing 1)
- AGGF1 (angiogenic factor with G-patch and FHA domains 1)
- GAL (galanin and GMAP prepropeptide)
- ALDH7A1 (aldehyde dehydrogenase 7 family member A1)
- CASP3 (caspase 3)
- NALF2 (NALCN channel auxiliary factor 2)
- DNAJB1 (DnaJ heat shock protein family (Hsp40) member B1)
- ATP6V1D (ATPase H+ transporting V1 subunit D)
- AFF3 (ALF transcription elongation factor 3)
- DSG2 (desmoglein 2)
- COL9A2 (collagen type IX alpha 2 chain)
- AMDHD2 (amidohydrolase domain containing 2)
- ARL6IP4 (ARF like GTPase 6 interacting protein 4)
- DNAH17 (dynein axonemal heavy chain 17)
- BABAM2 (BRISC and BRCA1 A complex member 2)
- CCDC40 (coiled-coil domain 40 molecular ruler complex subunit)
- PAK6 (p21 (RAC1) activated kinase 6)
- C10orf95 (chromosome 10 open reading frame 95)
- NNT (nicotinamide nucleotide transhydrogenase)
- BNIP3L (BCL2 interacting protein 3 like)
- DAB1 (DAB adaptor protein 1)
- DOC2B (double C2 domain beta)
- DDX3X (DEAD-box helicase 3 X-linked)
- ABLIM1 (actin binding LIM protein 1)
- EDNRB (endothelin receptor type B)
- DICER1 (dicer 1, ribonuclease III)
- RECK (reversion inducing cysteine rich protein with kazal motifs)
- NGRN (neugrin, neurite outgrowth associated)
- USP1 (ubiquitin specific peptidase 1)
- HEPH (hephaestin)
- NOSIP (nitric oxide synthase interacting protein)
- ARMH3 (armadillo like helical domain containing 3)
- ETHE1 (ETHE1 persulfide dioxygenase)
- CCNL1 (cyclin L1)
- EHBP1 (EH domain binding protein 1)
- EXO5 (exonuclease 5)
- ATF6 (activating transcription factor 6)
- AQP1 (aquaporin 1 (Colton blood group))
- FXYD5 (FXYD domain containing ion transport regulator 5)
- JMJD6 (jumonji domain containing 6, arginine demethylase and lysine hydroxylase)
- WASHC5 (WASH complex subunit 5)
- CCN2 (cellular communication network factor 2)
- STAT3 (signal transducer and activator of transcription 3)
- PFKL (phosphofructokinase, liver type)
- COPB2 (coat protein complex I subunit beta 2)
- BCAT1 (branched chain amino acid transaminase 1)
- FDFT1 (farnesyl-diphosphate farnesyltransferase 1)
- EGFR (epidermal growth factor receptor)
- FKBP4 (FKBP prolyl isomerase 4)
- SORBS3 (sorbin and SH3 domain containing 3)
- MAPKAPK2 (MAPK activated protein kinase 2)
- BPIFA1 (BPI fold containing family A member 1)
- EED (embryonic ectoderm development)
- KIF14 (kinesin family member 14)
- AKR1C1 (aldo-keto reductase family 1 member C1)
- TMEM97 (transmembrane protein 97)
- CCDC33 (coiled-coil domain containing 33)
- ANGPTL2 (angiopoietin like 2)
- AP3S2 (adaptor related protein complex 3 subunit sigma 2)
- DEPDC5 (DEP domain containing 5, GATOR1 subcomplex subunit)
- CACNB1 (calcium voltage-gated channel auxiliary subunit beta 1)
- HRH3 (histamine receptor H3)
- ATXN7L1 (ataxin 7 like 1)
- GABBR2 (gamma-aminobutyric acid type B receptor subunit 2)
